Gene list: trifluridine-5819
Species: Homo sapiens
Database: Harmonizome dataset CMAP Signatures of Differentially Expressed Genes for Small Molecules
Set type: small molecule perturbation
Association: gene-small molecule associations by differential expression of gene following small molecule perturbation
Measurement: gene expression by microarray

Increased expression (99):
KIF5C, THOC5, ACKR5, TUBD1, COL6A1, FNTB, OXCT2, SUV39H2, STK17B, ARHGDIA, MVK, L3MBTL1, HOXA4, MFN2, LHX2, PDE4DIP, SPRED2, CFAP410, TSKU, MST1, CHD7, GIT2, SH2D3A, TRAK1, ARHGAP35,
TMEM120B, RAPGEF5, SYDE1, MLLT10, SMC1A, EPHA4, PLK3, EFHC2, LPAR2, RAB11B, SEL1L, PCDH1, ZBTB43, PHKG2, ADGRF5, CDT1, ONECUT2, MRNIP, TMCC1, SMARCA2, POU5F1B, KCNK12, CILP, SLC7A11, BAAT,
ACRV1, KIF21B, SLC25A37, E2F4, DDR1-DT, RAB3IL1, AHI1, VGF, B3GNT3, PCBP2, GNA11, WWOX, PLAAT1, TNFRSF4, GTF2I, IRF4, GOLGA2, SELENOP, NBEAL2, TGFA, GALK1, MYO15A, PAGE1, GPR137, PLCB1,
HSDL2, SZT2, GPR21, LAMB4, CD80, SDC2, YY1, NFX1, SRC, SLC4A4, SRSF7, PCDH9, BTG3, NFKBIB, SLC12A4, ASAP3, KRT86, ING1, PLSCR4, MAN1A1, CRYBB2P1, CCNE2, MPPE1, DBNDD1

Decreased expression (100):
HMBOX1, CFAP69, PLCB3, AURKA, BMERB1, PLK1, PRR3, DHDDS, GNAZ, USP6NL, LOC202181, FZD8, COBL, RPGR, SNIP1, PLCD1, SCD5, RSBN1, BRAF, RASSF8, CDCA3, MYL5, H2BC4, H2AC14, ZNF862,
DLGAP5, DET1, LRP5, DYNC2I1, MAPK12, ATP13A2, PRR15L, STX5, SUN2, RNF126P1, PGGT1B, ZNF280D, HJURP, CDADC1, DYNC1I1, GUF1, CCNB1, CENPE, TBL3, ASPM, RAB5B, USB1, MOB3B, STARD13, SUPT5H,
SLC36A1, SDAD1, ZKSCAN3, HMMR, TOLLIP, CIAO3, NECTIN2, ZNF551, MAP3K20, KLHL26, NAIP, NUDT2, KIF20A, WDR91, BCL9, CBX7, PAFAH1B2, UBE2C, PSRC1, ARL6IP1, RFNG, PPP1R3C, H1-0, C6orf47, TNFSF12,
TGFB3, ZNF165, CKAP2, GLDC, ATP8B2, TRAPPC14, EXOC5, CLCN5, ZNF8, KIF23, SPSB1, CCDC69, ARHGAP11A, CPEB1, TRABD, USP27X, ERCC2, HIVEP3, MAST3, DAPP1, TNKS2, ALPK1, EDC4, TRAF6, RARS1
